# NRM

Organism: Homo sapiens
Source: CM4AI KOLF21J CRISPRi Gene Perturbation Atlas, Harmonizome

Up-regulated genes (258):
A4GNT, AANAT, ACAP1, ACSL4, ADAP1, AGAP2, AGL, AGRN, AKR7L, ALAS2, ALDH3B1, ALLC, ANGPTL3, ANGPTL5, ANGPTL7, ANKIB1, ANKRD2, ANKRD30A, ANOS1, ANPEP, AP3S2, APLNR, ARGFX, ASB15, ASCL2,
ATXN7L2, AURKAIP1, B3GNT9, BAG6, BANF2, BAX, BAZ2B, BFSP2, BMP5, BOLL, BRCC3, BTG2, BTNL8, C17orf78, C20orf204, C3orf22, C8orf89, CAPS, CASP2, CCDC57, CCNA2, CCR6, CD6, CD70, CDH10,
CELF3, CFAP45, CFAP52, CHPF, CHRNA10, CIB3, CLEC12A, CLEC4A, CLN5, COX7A2L, CPA5, CPO, CRB1, CRLF2, CSRP3, CTRL, CYB5R1, CYP2W1, DAW1, DMD, DNAI2, DNAJC22, DNMT3A, DPPA3, DPRX,
DRC5, DRP2, DSG3, ECSCR, EDN3, EFCAB12, ELOVL3, EMP1, ENTPD8, ERAL1, ERAP2, ERICH4, EVPL, EVPLL, EYA2, FAM167A, FAM228A, FAM240C, FBXL22, FBXO33, FBXO36, FGF23, FOXD1, GDNF, GFRAL,
GGT5, GH1, GNA15, GOLGA7B, GPR62, GUCY2F, HAGH, HIC1, HMGCLL1, HNRNPA1L2, HPGDS, HRH1, HSD17B1, HUS1B, IDI2, IFITM5, IRX2, ITGA8, ITGAL, JPT1, KCNA6, KCNK15, KIAA2012, KLF5, KRTAP13-4,
LGR5, LRG1, LRIG1, LRRC71, LRRC8A, LSM5, MAGEA10, MAGEB3, MAGED4, MAJIN, MAPK11, MDFIC2, MEIOSIN, MINAR2, MISP, MS4A12, MUSK, MZB1, NDUFA8, NEO1, NEURL1B, NKPD1, NKX2-4, NLRP8, NMD3,
NMUR1, NPFF, NT5C1B, NUGGC, OR14A16, OR2AG2, OR2B11, OR4D10, OR4D9, OR51A7, OR52P1, OR5H2, OXER1, PCDHB11, PCDHB4, PCDHB7, PCDHGA11, PCDHGB5, PGA5, PGM5, PGR, PHLDB1, PIGBOS1, PIK3C2G, PLA2G4A,
PLAA, PLCZ1, PLEKHO2, PMP2, PNMA5, POLR2J, PRDM12, PRPH2, PRRT1B, PRSS41, PTPRF, PTPRN, PUM1, RAET1G, RERGL, RFX6, RMND5B, RNF222, RUNX3, SAG, SAP18, SCEL, SCG2, SCG3, SCGB1D2,
SDK1, SERPINA10, SGSH, SLC22A11, SLC25A41, SLC25A42, SLC36A3, SLC4A1, SLC52A1, SLC6A1, SLC6A14, SLITRK1, SMIM41, SMYD2, SNTN, SORBS3, SPACDR, TACR2, TACSTD2, TAF3, TBPL2, TDRD1, TEX101, TF, TIGD3,
TMEM151A, TMEM181, TMEM204, TMEM213, TMEM248, TMX2, TNFAIP8, TNFRSF10C, TNFSF18, TRPM1, UBL4B, UPK3A, USH1G, VAT1L, VAV1, VSTM2A, VTN, VWA3A, WDR93, WFDC1, WFDC6, WNT11, WNT2, XBP1, ZC2HC1B,
ZNF143, ZNF208, ZNF436, ZNF541, ZNF560, ZNF578, ZNF770, ZNF831
